# Like Td Tgfb A549 GSE135402 1

Organism: Homo sapiens
Source: Enrichr library RNAseq Automatic GEO Signatures Human
Set type: genes differentially expressed between conditions of a GEO RNA-seq study

Up-regulated or higher (250):
PARP12, CCNYL1, TNS4, CNTNAP3, PPFIBP2, TNS3, FGB, GCH1, SLC37A1, DCDC2, ARHGEF2, PECR, RNASE4, LSR, ANG, TPD52L1, MST1R, FGL1, ARHGAP26, AKR1C3, IRF7, ADORA2B, ADM, IFI27, ISG15,
ANKS4B, LLGL2, MGLL, DSP, TACC2, ABCC2, CD38, AREG, MYOF, DMKN, CYP4F3, CYB5A, RASSF9, RNF43, DDX60, GCLC, IFI6, RHOV, SLC67A1, HPGD, GPX3, CYP4F11, DTX3L, PC, OSGIN1,
GLDC, GPAT3, SLC2A3, PLS1, CYP2S1, AKR1B15, ISG20, RBM47, USH1C, NR2F2, SLC7A7, RTN4RL2, SHFL, TNFAIP2, ABCG2, KRT8, VIL1, CSGALNACT1, RBM20, S100A4, VTN, KIF13B, ANXA4, B4GALT4, MTUS1,
AKR1B10, OASL, TRIM14, IRS2, ITGB5, LIN7A, PCSK9, THSD7A, PSMB8, C11orf86, AKR1C2, PAQR7, AVPI1, APOL2, ASS1, DOK4, HHIPL2, SEMA4G, EPCAM, TMT1B, ERBB3, PARP9, CPLX2, PMP22, SHROOM3,
CUTC, TMEM184A, PARP14, HERC5, HMGN3, CA11, KRT80, ANXA1, AKR1C1, TM4SF20, CD55, SCARA3, FXYD2, SGPP2, PKDCC, NR4A1, C1orf115, CMPK2, GPR35, NOTCH3, HERC6, SYNPO2, OPN3, MYLK, RHOF,
PCDH9, COBL, AHR, ANXA13, KRT18, DUSP5, APOL6, DDC, USP18, MGST3, B3GNT3, MBP, TRIM26, AGR2, SPX, SEC16B, TRANK1, AQP3, RDH10, OAS3, SAMHD1, DOCK8, CCL5, INHBB, SPP1,
PLCD3, SMOC1, TRIM25, HELZ2, GPX2, AHCYL2, DAPK1, ABCC6, PCK2, C5, SLC27A2, NTS, OAS1, CRYBG2, LMO7, PLXNB1, DKK1, CDH1, CYP1B1, KLF5, LRATD2, CAMK2D, HGD, ABCB6, BIN1,
PSMB9, MYO5C, BCHE, ID2, VAV3, APOL1, CXADR, RAB15, TRIML2, LGR4, ABLIM1, LAMA3, F5, MX1, CLU, MUC5B, JUP, TSPAN13, IFI35, CNTNAP3B, NT5C2, ST3GAL5, EIF2AK2, RHOBTB1, IFIH1,
AR, IFIT2, IFIT1, PTGS2, TNS2, ERRFI1, LIMD1, TAP1, CAT, TESC, KCNK3, NEB, IL18, MYO18A, ARRB1, EVA1C, CFH, STAT1, ALDH3A1, CFI, GGT1, RIGI, TOB1, CA12, PKIB,
IFIT3, GPRC5A, HMGCS1, GPCPD1, MYO15B, SC5D, GULP1, ANKRD33B, SULT1A3, DHRS3, MYEOV, ELF3, UNC13D, SRGN, CGN, ALDH2, HSPA2, SLC2A1, DACT2, PTPRU, PLSCR1, UPK1B, HKDC1, HYAL1, TM4SF4

Down-regulated or lower (250):
ABL2, MLXIP, SYT13, NAV1, ANXA8, ARHGEF40, JAG1, DUSP7, E2F7, PIK3CD, ABHD2, NPC2, CMTM3, SLC25A37, SLC6A15, VEGFA, PALM2AKAP2, PLAU, DOCK10, BMAL2, NAV3, INSIG1, ETS2, PTPN14, ITGA1,
KIRREL3, SH3KBP1, TIMP2, FBN2, FHOD3, CDK6, PID1, SKIL, ZFP36L1, NRCAM, FOXP1, ETS1, SRPX, ARHGAP31, CHST11, SPOCK1, GLS, SLC26A2, ARL4C, NUAK1, TENM2, ST3GAL1, ELK3, CD44, SERPINE2,
IL11, FN1, ANXA8L1, GPAM, ZEB1, JCAD, SLIT3, CCBE1, SPHK1, PDGFC, MMP2, MICAL2, KIAA1549L, FNIP2, COL1A1, NPTX1, NRG1, XYLT1, ABL1, LPCAT2, EPHB2, BMPR2, ROS1, DNER, ADGRG1,
TNFRSF10D, ANPEP, TRIO, PHLDA1, EPHA5, MAML3, ITGA2, CCN1, KLF7, TGFBI, BCL2A1, CDH11, FRMD6, COL6A2, ZNF697, SACS, ITGAV, LRRC8C, ESAM, GALNT16, P4HA2, COL4A1, PALLD, BCAT1, CLMP,
SFMBT2, COL5A2, LMCD1, DPYD, DSE, TGM2, SFRP1, PXN, TNFAIP8, RUNX1, PDE11A, ALPK2, FLRT2, MARCHF4, PODXL, MT2A, IVNS1ABP, SH2B3, DPYSL3, NOTCH2, TUBA1A, ANGPTL4, MOB3B, PSMD2, PORCN,
MYO10, FRMD5, TUFT1, CD59, TNS1, EFEMP1, P4HA3, PPP1R18, TCF4, FOXD1, PGM2L1, UGT2B7, HOMER2, KDM6B, PHLDB1, NT5E, LARP6, AP1S2, ITGA5, SLC22A3, NDST1, ANXA10, PDLIM7, GXYLT2, PLEK2,
LTBP2, NHS, CDH2, COL5A1, CLTCL1, CEP170, VAV2, MYOM3, DCBLD1, DOCK4, NKX3-1, C3orf52, GLIPR1, SIRPA, ABLIM3, KIRREL1, CCDC80, TLN2, HSPB8, LOXL2, EEPD1, VIM, TANC2, EFR3B, NCF2,
RAB3B, CNTNAP2, ZNF185, PEA15, JUN, SERPINE1, STK17B, TAGLN, ADAM19, SULF2, KBTBD11, PTPRF, CKLF, PBX3, ARHGEF18, CADM1, CCN2, PLCB4, ACSL4, PMEPA1, ITGB6, TGFB2, SMURF2, MMP16, BHLHE40,
LBH, OCIAD2, PRR11, MCL1, LAMC2, PACS1, MATN2, CDH19, PLCXD2, HIPK2, MXRA7, TPST1, STC1, COL18A1, NCS1, MRC2, AMIGO2, JARID2, BDNF, MBOAT2, BAAT, COL4A2, SMTN, SEMA3C, IL32,
GJA1, THBS1, GRB10, FSTL1, KCNMA1, ADGRF4, FURIN, TP53I3, MT1X, GALNT2, PTPRK, SMAD7, ARRDC3, GALNT10, C12orf75, STRA6, TGFBR1, FGF2, CGB8, SOX4, TPM1, EVA1A, RAI14, NPTXR, LFNG

Study: GSE135402
